dantrolene-3786
Homo sapiens, Harmonizome dataset CMAP Signatures of Differentially Expressed Genes for Small Molecules

Set type: small molecule perturbation
Association: gene-small molecule associations by differential expression of gene following small molecule perturbation
Measurement: gene expression by microarray

Increased expression (98):
PAK5, GM2A, CRISP2, HRH4, APBA1, FZR1, TLK1, RSU1, NFKB2, KLF13, KDR, MAPK8IP1, KIAA0319L, MINAR1, CLCA1, USP53, ING4, SLC6A20, TCF3, PDGFB, C8orf17, EMID1, GPR137, NMT2, CD2,
KCNC1, GAS2L1, KLHL25, SP1, SQSTM1, MFAP2, SLC4A4, NUMA1, GTPBP1, REM1, CASP10, ARHGAP44, TUT1, AP2A2, PTN, CALB2, SPRR2B, PKD1L1-AS1, SLCO5A1, ZBTB7A, LARP7, PCDHB3, MAPK8IP3, ADH1B, SOS2,
PKNOX1, SULT4A1, DGCR6L, GAP43, TSHZ2, CLTCL1, FRMPD1, MMP16, CEACAM21, CPN2, FILIP1L, SRSF7, MAPK14, ZNF516, LOXL3, ZNF646, GSTT2, RBFOX1, TNPO2, MXD4, LSP1, EVI2B, SYMPK, LIPE, YTHDC2,
PAK1, PDLIM5, HSPA12A, DNMT3A, GRTP1, GAS7, RUNDC3A, AQP1, ATP9B, IL36RN, C7, H1-6, KMT5A, GPC3, OPCML, PBOV1, KCND3, SEMA5A, CD40, ZNF674, TRAF2, UTP14A, LINC00115

Decreased expression (97):
- ACBD4 (acyl-CoA binding domain containing 4)
- ADAP2 (ArfGAP with dual PH domains 2)
- ADGRB2 (adhesion G protein-coupled receptor B2)
- ADGRL2 (adhesion G protein-coupled receptor L2)
- ADH7 (alcohol dehydrogenase 7 (class IV), mu or sigma polypeptide)
- AKAP5 (A-kinase anchoring protein 5)
- APOH (apolipoprotein H)
- ARC (activity regulated cytoskeleton associated protein)
- ARID3A (AT-rich interaction domain 3A)
- BCHE (butyrylcholinesterase)
- BDKRB1 (bradykinin receptor B1)
- BIRC7 (baculoviral IAP repeat containing 7)
- C22orf46P (chromosome 22 open reading frame 46, pseudogene)
- CBLIF (cobalamin binding intrinsic factor)
- CCDC85C (coiled-coil domain containing 85C)
- CD3D (CD3 delta subunit of T-cell receptor complex)
- CHM (CHM Rab escort protein)
- CLDN17 (claudin 17)
- CMKLR2 (chemerin chemokine-like receptor 2)
- CNNM4 (cyclin and CBS domain divalent metal cation transport mediator 4)
- CRMP1 (collapsin response mediator protein 1)
- CT55 (cancer/testis antigen 55)
- CYTH3 (cytohesin 3)
- DCAF13 (DDB1 and CUL4 associated factor 13)
- DDN (dendrin)
- DHRS9 (dehydrogenase/reductase 9)
- DNAJA4 (DnaJ heat shock protein family (Hsp40) member A4)
- DOC2A (double C2 domain alpha)
- EGR1 (early growth response 1)
- EPN1 (epsin 1)
- ETS1 (ETS proto-oncogene 1, transcription factor)
- ETV6 (ETS variant transcription factor 6)
- FGF1 (fibroblast growth factor 1)
- FOXO4 (forkhead box O4)
- GAL3ST4 (galactose-3-O-sulfotransferase 4)
- GCNT3 (glucosaminyl (N-acetyl) transferase 3, mucin type)
- GNG7 (G protein subunit gamma 7)
- HAAO (3-hydroxyanthranilate 3,4-dioxygenase)
- HDAC7 (histone deacetylase 7)
- HLA-DMB (major histocompatibility complex, class II, DM beta)
- HOXA6 (homeobox A6)
- HSPA1L (heat shock protein family A (Hsp70) member 1 like)
- IFNA17 (interferon alpha 17)
- IL22 (interleukin 22)
- KCNS1 (potassium voltage-gated channel modifier subfamily S member 1)
- KLF3 (KLF transcription factor 3)
- LINC00472 (long independently transcribed non-coding RNA 472)
- LMTK2 (lemur tail kinase 2)
- LPAR6 (lysophosphatidic acid receptor 6)
- LRRC2 (leucine rich repeat containing 2)
- LRRC37A4P (leucine rich repeat containing 37 member A4, pseudogene)
- LRRK1 (leucine rich repeat kinase 1)
- LY86 (lymphocyte antigen 86)
- MCOLN3 (mucolipin TRP cation channel 3)
- MICOS10P1 (MICOS10 pseudogene 1)
- MILR1 (mast cell immunoglobulin like receptor 1)
- MMP2 (matrix metallopeptidase 2)
- MN1 (MN1 proto-oncogene, transcriptional regulator)
- MUC3A (mucin 3A, cell surface associated)
- NOVA1 (NOVA alternative splicing regulator 1)
- NPIPB15 (nuclear pore complex interacting protein family member B15)
- NT5M (5',3'-nucleotidase, mitochondrial)
- P2RY6 (pyrimidinergic receptor P2Y6)
- PADI1 (peptidyl arginine deiminase 1)
- PALM (paralemmin)
- PDK4 (pyruvate dehydrogenase kinase 4)
- PDPR (pyruvate dehydrogenase phosphatase regulatory subunit)
- PGLYRP1 (peptidoglycan recognition protein 1)
- PLA2G1B (phospholipase A2 group IB)
- PLCB3 (phospholipase C beta 3)
- POU3F2 (POU class 3 homeobox 2)
- PRPH (peripherin)
- PTPRS (protein tyrosine phosphatase receptor type S)
- RFPL1S (RFPL1 antisense RNA 1)
- RIN1 (Ras and Rab interactor 1)
- RNF126P1 (ring finger protein 126 pseudogene 1)
- RNF19A (ring finger protein 19A, RBR E3 ubiquitin protein ligase)
- RNF2 (ring finger protein 2)
- SAA4 (serum amyloid A4, constitutive)
- SIRAL2 (SIR2 antiphage like 2)
- SMARCD3 (SWI/SNF related BAF chromatin remodeling complex subunit D3)
- SSTR5 (somatostatin receptor 5)
- TBL1Y (transducin beta like 1 Y-linked)
- THRB (thyroid hormone receptor beta)
- TRAC (T cell receptor alpha constant)
- TRPV6 (transient receptor potential cation channel subfamily V member 6)
- USP19 (ubiquitin specific peptidase 19)
- VASH1 (vasohibin 1)
- WNT5B (Wnt family member 5B)
- WT1-AS (WT1 antisense RNA)
- XYLT2 (xylosyltransferase 2)
- ZNF219 (zinc finger protein 219)
- ZNF276 (zinc finger protein 276)
- ZNF37BP (zinc finger protein 37B, pseudogene)
- ZNF639 (zinc finger protein 639)
- ZNF74 (zinc finger protein 74)
- ZNF768 (zinc finger protein 768)
